Organism: Homo sapiens
Source: Harmonizome dataset NIBR DRUG-seq U2OS MoA Box Gene Expression Profiles
Set type: drug perturbation
Association: gene-drug perturbation associations by differential expression of gene following drug perturbation
Measurement: gene expression by RNA-seq

Decreased expression (1):
ZNF740

Gene set: BE-73-EJ14_1uM
Dose=1uM (Novartis)
